CPC009 PC3 6H-BRD-K58618158-10.0
Homo sapiens, Enrichr library LINCS L1000 Chem Pert

Set type: genes differentially expressed after treatment with a drug or compound
Resource: https://clue.io/

Up-regulated or higher (9):
ABCC6, CDHR1, CIB2, ERLIN1, HSPH1, IGHM, MELK, PTK2B, SMC1A

Down-regulated or lower (10):
AKAP13, CTH, FGA, HUNK, HUS1, IL6ST, MTCL1, NOS3, OTUB1, PLEKHH3
